Set: LMO4
Species: Homo sapiens
Database: Harmonizome dataset CM4AI KOLF21J CRISPRi Gene Perturbation Atlas
Description: LIM domain only 4. This gene encodes a cysteine-rich protein that contains two LIM domains but lacks a DNA-binding homeodomain. The encoded protein may play a role as a transcriptional regulator or as an oncogene. [provided by RefSeq, Aug 2008] (NCBI Entrez Gene Database, 8543)
Set type: gene perturbation
Association: gene-gene perturbation associations by differential expression of gene A following perturbation of gene B
Measurement: gene expression by RNA-seq

Increased expression (227):
OR2AG1, DPRX, GALNT15, CDHR5, CARMIL3, TRIM73, CES4A, CEP295NL, DEFB131B, MYO1A, MYL3, SPI1, GREM1, MEIOB, GPR37L1, SPINT4, TMEM52B, FUT5, MMP12, TPRX1, TMEM191B, BTLA, FGR, OSR2, TMPPE,
GRM6, FOXL1, FAM81B, KRTAP12-1, GPR75, MAP3K7CL, FAM161B, ASIC3, LRRC73, FGFBP2, LDHC, VCL, DSPP, ZNF683, PRSS22, CDX2, CLN8, TBX20, CEACAM21, KL, P2RY6, NCBP2L, CLEC2A, C9orf152, NTRK2,
PITX3, CD34, WFDC11, IGFL3, C7orf57, NUGGC, OTUD6A, ZNF280C, TPTE, TM4SF1, TNFSF18, TMEM151A, SLC22A13, PAX2, DNASE2B, REPS2, DAO, FFAR4, ZIC4, GJB4, USP26, TRPV3, CACNG2, MPO, CORO6,
KRT78, CCR4, LRRC63, GJD2, C1QTNF8, OR52A5, CD1C, MIA, TRIM15, TPSD1, HAS1, MEOX1, CIMAP1A, TEX13C, GARIN6, SVOP, KLK15, CER1, LRTM3, SEC14L3, RSPH10B, SPDYE9, COX6A2, POU2AF1, MAB21L1,
CD248, ELOA2, TMEM204, KLF1, LY96, RGCC, SLC17A8, CIMIP2A, ANKRD42-DT, H4C14, RIPK3, RBBP8NL, CFAP73, AKR1C8, NT5C1B, DLX3, CRHBP, SLC35E2B, CDH17, GFRAL, MORN5, RUSC1, ZC3H12D, FYB1, GLOD5,
CRYBB3, HSF4, ZNF471, PRSS55, TAF9B, MT1A, FGF18, IFIT1B, RHAG, BDKRB2, ZBED6, DOK7, SPATA22, MAGEA12, GCSAM, GATA2, TTC36, OR2T12, BMX, MBOAT4, HHLA2, ADORA3, BTNL8, BTNL3, KCNS2,
STING1, UBQLN3, H2BC1, KY, YIPF7, ROPN1L, ST6GALNAC2, LTB4R2, BRDT, AKR1B15, TAS2R43, ESR1, DCAF16, AGBL1, CPTP, SLC28A1, PTGER3, HES4, SCAMP4, ADCY2, LINGO1, MPV17L2, RAD54L2, RETREG1, MPHOSPH8,
SLC39A10, C19orf38, LGALS1, SLC38A2, CD46, MEIKIN, KCTD21, CENPW, MYOF, RPP25L, OSBPL2, ZNF20, NQO1, MARF1, MRFAP1L2, DNAJC11, ITPKC, MAP2K4, MT1X, WNT3, NFATC3, ZIC5, MRAP2, TRMT2B, PUM2,
TRPC4AP, AVIL, MTF1, SPATA7, RBP1, UBQLN1, OTULINL, PLEKHM2, JAGN1, TMEM200B, ZNF469, ULK2, RBFOX1, ITGA5, ZIK1, BCL2L14, APP, KIF25, TTC31, INTS3, RNASEH2C, CELSR2, TAF13, ZFPL1, DET1,
KIAA0825, TMEM161A

Decreased expression (112):
- LZTFL1 (leucine zipper transcription factor like 1)
- GREM2 (gremlin 2, DAN family BMP antagonist)
- TRAPPC2L (trafficking protein particle complex subunit 2L)
- OR4D1 (olfactory receptor family 4 subfamily D member 1)
- ZNF774 (zinc finger protein 774)
- RASGEF1C (RasGEF domain family member 1C)
- H4C1 (H4 clustered histone 1)
- RRP7A (ribosomal RNA processing 7 homolog A)
- ZNF658 (zinc finger protein 658)
- ANGPT1 (angiopoietin 1)
- STAB2 (stabilin 2)
- VBP1 (VHL binding protein 1)
- SOX30 (SRY-box transcription factor 30)
- ADPRH (ADP-ribosylarginine hydrolase)
- ATP5F1D (ATP synthase F1 subunit delta)
- LRRC32 (leucine rich repeat containing 32)
- CCDC9B (coiled-coil domain containing 9B)
- ABHD1 (abhydrolase domain containing 1)
- CNTFR (ciliary neurotrophic factor receptor)
- PRSS21 (serine protease 21)
- AXDND1 (axonemal dynein light chain domain containing 1)
- MICAL2 (microtubule associated monooxygenase, calponin and LIM domain containing 2)
- PLIN4 (perilipin 4)
- ZEB2 (zinc finger E-box binding homeobox 2)
- IL16 (interleukin 16)
- FAM221B (family with sequence similarity 221 member B)
- PCP4L1 (Purkinje cell protein 4 like 1)
- GUCY2D (guanylate cyclase 2D, retinal)
- PHYHIPL (phytanoyl-CoA 2-hydroxylase interacting protein like)
- AP1AR (adaptor related protein complex 1 associated regulatory protein)
- SLC2A7 (solute carrier family 2 member 7)
- KCNK2 (potassium two pore domain channel subfamily K member 2)
- CHST5 (carbohydrate sulfotransferase 5)
- PDZRN4 (PDZ domain containing ring finger 4)
- LINC02798 (long independently transcribed non-coding RNA 2798)
- IGSF6 (immunoglobulin superfamily member 6)
- ACSBG2 (acyl-CoA synthetase bubblegum family member 2)
- VAV1 (vav guanine nucleotide exchange factor 1)
- AKR7A3 (aldo-keto reductase family 7 member A3)
- MYH7B (myosin heavy chain 7B)
- NYX (nyctalopin)
- PLA2G2C (phospholipase A2 group IIC)
- PCDHAC1 (protocadherin alpha subfamily C, 1)
- THBD (thrombomodulin)
- WDCP (WD repeat and coiled coil containing)
- KLF4 (KLF transcription factor 4)
- PLET1 (placenta expressed transcript 1)
- SUPT20HL1 (SUPT20H like 1)
- RANBP3L (RAN binding protein 3 like)
- FAM222A (family with sequence similarity 222 member A)
- PARK7 (Parkinsonism associated deglycase)
- TTC1 (tetratricopeptide repeat domain 1)
- NAA60 (N-alpha-acetyltransferase 60, NatF catalytic subunit)
- ZFP28 (ZFP28 zinc finger protein)
- KCNIP2 (potassium voltage-gated channel interacting protein 2)
- TRIP12 (thyroid hormone receptor interactor 12)
- MRPL14 (mitochondrial ribosomal protein L14)
- C1QTNF7 (C1q and TNF related 7)
- PNCK (pregnancy up-regulated nonubiquitous CaM kinase)
- COX10 (cytochrome c oxidase assembly factor heme A:farnesyltransferase COX10)
- POLR1D (RNA polymerase I and III subunit D)
- KCNQ5 (potassium voltage-gated channel subfamily Q member 5)
- RASA4B (RAS p21 protein activator 4B)
- GATD3 (glutamine amidotransferase class 1 domain containing 3)
- LACTB2 (lactamase beta 2)
- DYRK1B (dual specificity tyrosine phosphorylation regulated kinase 1B)
- SUMO1 (small ubiquitin like modifier 1)
- LMO4 (LIM domain only 4)
- PPARGC1A (PPARG coactivator 1 alpha)
- KCTD6 (potassium channel tetramerization domain containing 6)
- EYA4 (EYA transcriptional coactivator and phosphatase 4)
- BST1 (bone marrow stromal cell antigen 1)
- LOC122526780 (uncharacterized LOC122526780)
- AFMID (arylformamidase)
- GUF1 (GTP binding elongation factor GUF1)
- EXOC5 (exocyst complex component 5)
- MRPL1 (mitochondrial ribosomal protein L1)
- NETO2 (neuropilin and tolloid like 2)
- ACTA2 (actin alpha 2, smooth muscle)
- ZNF69 (zinc finger protein 69)
- LIN7B (lin-7 cell polarity scaffold B)
- APP-DT (APP divergent transcript)
- CUTC (cutC copper transporter)
- PSMG3 (proteasome assembly chaperone 3)
- ZNF565 (zinc finger protein 565)
- PRMT6 (protein arginine methyltransferase 6)
- SCN4A (sodium voltage-gated channel alpha subunit 4)
- SH3PXD2B (SH3 and PX domains 2B)
- C16orf46 (chromosome 16 open reading frame 46)
- CHSY1 (chondroitin sulfate synthase 1)
- SAMSN1 (SAM domain, SH3 domain and nuclear localization signals 1)
- DPF1 (double PHD fingers 1)
- DDX51 (DEAD-box helicase 51)
- DOCK1 (dedicator of cytokinesis 1)
- COPG1 (coat protein complex I subunit gamma 1)
- SLC2A12 (solute carrier family 2 member 12)
- CCDC136 (coiled-coil domain containing 136)
- ZSCAN2 (zinc finger and SCAN domain containing 2)
- AP4M1 (adaptor related protein complex 4 subunit mu 1)
- LRRC39 (leucine rich repeat containing 39)
- PKHD1L1 (PKHD1 like 1)
- GABRG1 (gamma-aminobutyric acid type A receptor subunit gamma1)
- ADRA1D (adrenoceptor alpha 1D)
- XTBD1 (XRN2 binding domain containing 1)
- ZNF665 (zinc finger protein 665)
- OPA3 (outer mitochondrial membrane lipid metabolism regulator OPA3)
- NFIB (nuclear factor I B)
- ECE2 (endothelin converting enzyme 2)
- CDH2 (cadherin 2)
- RBM22 (RNA binding motif protein 22)
- ACSF2 (acyl-CoA synthetase family member 2)
- MKNK1 (MAPK interacting serine/threonine kinase 1)
